Organism: Homo sapiens
Source: Enrichr library LINCS L1000 Chem Pert
Set type: genes differentially expressed after treatment with a drug or compound
Resource: https://clue.io/

Up-regulated or higher (59):
AARS1, ARHGEF2, ASNS, ATF3, ATF4, AZGP1, BHLHE40, CARS1, CD55, CDKN1A, CEBPG, CHAC1, CHIC2, CHRDL1, CSRP1, CTH, DDIT3, DDIT4, EGR3, EMP1, F3, GADD45A, GARS1, GDF15, GPC3,
H1-0, HBEGF, ICAM1, IER3, IFT57, IGL, IL1B, ISG15, JUND, MAFF, MARS1, NES, NFIL3, NIBAN1, NRP1, PCK2, PLAUR, PMAIP1, PSAT1, PSPH, PTGS2, RGCC, RIPK2, SARS1, SLC25A14,
STC2, TM4SF4, TNFAIP3, TRD, TSC22D3, UGT2B28, VEGFA, WARS1, XBP1

Down-regulated or lower (45):
- ADRB2 (adrenoceptor beta 2)
- AHNAK2 (AHNAK nucleoprotein 2)
- ASXL2 (ASXL transcriptional regulator 2)
- C6orf62 (chromosome 6 open reading frame 62)
- CCNE2 (cyclin E2)
- CCNF (cyclin F)
- CDC25A (cell division cycle 25A)
- CEACAM5 (CEA cell adhesion molecule 5)
- CEACAM6 (CEA cell adhesion molecule 6)
- CLCA2 (chloride channel accessory 2)
- CRIP1 (cysteine rich protein 1)
- DICER1 (dicer 1, ribonuclease III)
- DSP (desmoplakin)
- ENO1 (enolase 1)
- ENPP2 (ectonucleotide pyrophosphatase/phosphodiesterase 2)
- FERMT1 (FERM domain containing kindlin 1)
- GPX2 (glutathione peroxidase 2)
- HSPA1A (heat shock protein family A (Hsp70) member 1A)
- HSPA8 (heat shock protein family A (Hsp70) member 8)
- ID1 (inhibitor of DNA binding 1)
- KIF20A (kinesin family member 20A)
- KRT5 (keratin 5)
- KRT6A (keratin 6A)
- LTBP1 (latent transforming growth factor beta binding protein 1)
- MARCKS (myristoylated alanine rich protein kinase C substrate)
- MMP12 (matrix metallopeptidase 12)
- NOP56 (NOP56 ribonucleoprotein)
- P4HA1 (prolyl 4-hydroxylase subunit alpha 1)
- PI3 (peptidase inhibitor 3)
- PKM (pyruvate kinase M1/2)
- PLOD2 (procollagen-lysine,2-oxoglutarate 5-dioxygenase 2)
- PRUNE2 (prune homolog 2 with BCH domain)
- RPS11 (ribosomal protein S11)
- S100A2 (S100 calcium binding protein A2)
- S100A8 (S100 calcium binding protein A8)
- S100A9 (S100 calcium binding protein A9)
- SELENOP (selenoprotein P)
- SERPINI1 (serpin family I member 1)
- SLC26A2 (solute carrier family 26 member 2)
- SNRPB (small nuclear ribonucleoprotein polypeptides B and B1)
- SPINT2 (serine peptidase inhibitor, Kunitz type 2)
- TCN1 (transcobalamin 1)
- TMEM45A (transmembrane protein 45A)
- VCAN (versican)
- ZMYND8 (zinc finger MYND-type containing 8)

Gene list: LJP006 HME1 3H-PD-173074-10
